# LJP006 A375 24H-QL-X-138-10

Organism: Homo sapiens
Source: Enrichr library LINCS L1000 Chem Pert
Set type: genes differentially expressed after treatment with a drug or compound
Resource: https://clue.io/

Up-regulated or higher (164):
AKAP8L, ARAP2, AREG, ARHGEF2, ASNS, ATAD2B, ATF3, ATF4, BCL3, BHLHE40, BHLHE41, BIK, BIRC3, BRD2, BTG2, BTG3, CBX4, CCN1, CDKN1A, CDKN2AIP, CEBPG, CHD1, CHI3L1, CITED2, CLK4,
COL1A1, CXCL13, CXCL3, CYLD, CYP1B1, DDIT3, DNAJB2, DNAJB9, DNAJC12, DUSP1, DUSP5, DYRK3, EGR1, EGR2, EGR3, EIF1B, FAS, FHL2, FOSL2, GADD45A, GADD45B, GARS1, GCH1, GDF15, GEM,
GTPBP2, H1-0, H1-2, H2AC11, H2AC6, H2AC8, H2BC12, H2BC12L, H2BC21, H2BC4, H2BC5, H2BC6, H2BC7, H2BC8, H2BC9, H3C10, H4C8, HES1, HMOX1, HNRNPD, HOXC6, HSF2, HSPBAP1, IER2, IER5,
IFRD1, IGHMBP2, IGKV1-5, INTS6, IRF7, ISG20, JUNB, KDM3A, KDM5B, KIAA0753, KLF10, LOC100499177, MAFF, MCL1, MCOLN1, MMP9, N4BP2L2, NAA16, NEAT1, NEU1, NFKB2, NFKBIE, NIBAN1, NPC1, NR4A3,
NUP58, NUPR1, ODC1, PAN2, PARP6, PCK2, PDE4DIP, PDZK1IP1, PMAIP1, POU2AF1, PPM1D, PPP1R15A, PTBP2, RAB32, RAB9A, RABGGTB, RBKS, RCHY1, RELB, RIOK3, RNMT, RRP8, RSRC2, RYBP, SAT1,
SCG5, SCGB2A2, SIK3, SIRT1, SLC25A38, SLC30A1, SLC3A2, SNHG32, SNX11, SOCS2, SOD2, SOX9, SQSTM1, SRD5A1, SRSF7, STAT1, STX1A, SYNJ1, TESC, TEX10, THUMPD2, TNFAIP6, TNFRSF10B, TNFRSF12A, TPP1,
TRIB3, TSC22D1, TSC22D3, TUFT1, TXNL4B, UPP1, VCPKMT, VEGFA, XBP1, YTHDC1, ZBTB18, ZCCHC8, ZFP36, ZNF274

Down-regulated or lower (176):
A2M, ACTA2, ACTG2, ADAM19, ADARB1, AKT1, ALDH1A1, ALDH1A3, ANXA1, AQP3, ARHGDIB, B3GNT1, BCAT1, C1GALT1C1, C1QB, CALM1, CALM3, CAV1, CAV2, CCNA2, CD24, CD59, CDK1, CDK14, CEMIP2,
CENPF, CFH, CFI, CKAP4, CNN3, COL1A2, COL4A1, COL4A2, CRYBG1, CRYZ, CTSC, CTSZ, CYB5A, DAG1, DEFB1, DKK3, DLGAP5, DNAJB6, DPYSL2, EFEMP1, EID1, ELMO1, ELOVL6, EMP2, EPB41L3,
EPHA3, ERBB3, ETV1, F2R, FABP4, FABP5, FAM3C, FERMT1, FGFR3, FHOD3, FSTL1, FTO, GALNT2, GINS1, GNB5, GRIA2, HMGA2, HOPX, HS3ST1, IFI16, IFITM2, IFITM3, IGFBP7, ITGA4, ITGA6,
IVL, JAG1, KANK2, KDM1A, KIF20A, KRT13, KRT15, KRT4, KRT5, LAMA4, LAMB1, LAPTM4B, LGALS3BP, LMNB1, LYPD3, MAP1B, MAP2K6, MATN2, MBNL1, MCAM, MFAP2, MGP, MYH11, NCK2, NDN,
NDRG2, NEBL, NES, NME4, NREP, NRIP1, PAK4, PAM, PARP1, PCNA, PCOLCE2, PEBP1, PGK1, PLAT, PLBD1, PLCB1, PLTP, PODXL, PPARG, PPFIBP1, PSIP1, PTGDS, PTPRZ1, PWP1, RARRES1,
RHCG, RRM2, S100A4, S100A7, SCGB1A1, SDC2, SELENOP, SEPHS1, SERINC5, SERPINA3, SERPINB3, SFRP1, SH3BGRL, SLC26A2, SMAD3, SNX10, SOX11, SPARC, SPARCL1, SPRR1A, SPRR1B, SPRR3, SPTBN1, SPTSSA, STMN1,
SYNM, TARBP1, TBC1D9, TCEA2, TCF4, TF, TFDP1, TIMP3, TM4SF1, TMEM109, TMEM14A, TMEM230, TMSB15A, TNFRSF21, TNFSF10, TNS3, TPM1, TUBB, UBE3C, UNG, URI1, VSNL1, WNT5A, WWTR1, ZIC1,
ZMIZ1
